# GAPDH KD human GSE15723 sample 2240

Organism: Homo sapiens
Source: Enrichr library Gene Perturbations from GEO
Set type: genes differentially expressed after knockdown, knockout, mutation or overexpression of the named gene
Resource: http://www.ncbi.nlm.nih.gov/geo/

Up-regulated or higher (304):
HSP90AB1, ALKBH5, RPL13A, LINC00938, SERTAD1, HSP90B1, CYP51A1, CHLSN, GNS, ILF2, M6PR, RHEB, RPS9, DEDD2, MKRN1, EIF3L, PRKAR1A, KLF2, ASNS, FAM50A, HMGCS1, ZNHIT1, ATP6V1E1, VIM, TBCB,
TECR, KIF20A, UBC, SARAF, TRIB3, VGF, PSMC2, MED20, MT1X, NUCB1, HSD17B12, RPS20, HMMR, EZR, TUBA1A, MRPL37, INSIG1, NCAPG, NDUFS6, FASN, GPI, RABGAP1, HNRNPC, PRNP, RABAC1,
PSMC6, CHMP1B, ATP6V1D, RAB7A, RAB8A, BUD23, ATP6V0C, EMC3, YARS1, PSMC4, MYL6, TXNL1, BUB1, HMOX1, CKS1B, ADD1, NUSAP1, LASP1, TPRG1L, DNAJB11, RPL4, HEXB, CCNG1, ATP1B1, CALM3,
PIR, CLCN7, MRFAP1, PRICKLE4, TOMM34, DUSP5, GLO1, RNA28S5, RPS27, SLC2A3, PRDX5, PSMB7, GOT1, CCNB2, RACK1, EIF3K, EIF4G2, AHCY, TXLNA, GTF2E2, TMCO1, NUDC, TMEM147, FDFT1, PPIB,
ADM, TPI1, ZNF622, PSMB3, MYG1, RDH11, OGA, RALB, NPC2, GSR, DMAC2, KPNB1, ATP5F1B, PRPF19, DLGAP5, BRD2, GARS1, PSME4, NRDC, TMSB10, NSDHL, SQSTM1, FBL, ATP6V0B, PSMB1,
GLUD1, GAGE6, PPP3R1, EIF3H, BCYRN1, HDAC1, SARS1, NDUFB9, KANSL2, MAPRE1, GHITM, PSMD2, KIF4A, ATP6AP1, CCT6A, COX7A2L, CBX6, PITHD1, MICB, PLIN3, RPL13AP3, EIF3G, MT1A, LPIN1, RN7SK,
TPI1P2, ALDH3A2, HSPB1, HNRNPM, LDHB, TXNRD1, ARL2, EEF2, TXN, MXD4, HIGD1A, PHGDH, PRDX1, PSMD8, TFRC, SAE1, TMBIM6, FTL, RPL8, UQCRH, MICA, NQO1, TKT, EIF1, CALM1,
TAX1BP1, RPAP3, KPNA2, PFKFB4, TRAM1, EIF4H, CCT8, ADIPOR2, PGK1, BCAP31, RPS10, DNAJC9, ECH1, CCND3, PPP1R15A, FTH1, GDI2, MSMO1, EPRS1, BSCL2, POLR2A, DCP2, GCLM, SCAMP3, RPN1,
STIP1, NDUFV1, RPL23, GABARAPL1, CKAP5, GSTP1, ACLY, NDC80, NCKAP1, DNAJC8, PSMB2, AHSA1, ITM2B, NOL7, CDC20, MTHFD2, CRKL, EMC4, PSMC5, CDC25B, PGD, PSMC1, PRMT1, LAPTM4B, POLD2,
BNIP3, TUG1, PPP1CC, RANBP1, SF3B2, SOD1, UQCRQ, HAX1, PSMA7, SNX3, ZFP36, ATP6V1B2, YWHAZ, EIF4A2, DGUOK, PSMC3, HSP90AA1, OSBP, CAP1, HSPH1, HMGCR, ZFAND2A, RPLP0, LGALS1, LAMP1,
UBB, MLLT11, DAZAP2, AARS1, NOSIP, EIF5A, RPN2, TM9SF2, TSR2, ATF4, PSAP, NOP53, ALDH9A1, MIF, PGRMC1, MYL12B, TUBB3, PSMD14, SRXN1, SRSF1, LSM4, KLHDC3, RPLP1, H4C3, ARL6IP1,
CTSD, NCAPD2, PELO, ALDOA, MAPK6, RPS4X, TPX2, WBP2, SPCS2, SCD, RRM1, TBC1D15, ADI1, CSTB, NCOA4, JUND, PRC1, CEP55, SNRPD2, GNPDA1, LMNA, UCHL1, SPNS1, ACAT2, GLA,
ITGB1, TMED9, SYNCRIP, SDHAF3

Down-regulated or lower (296):
TFPI2, ATP5F1E, TAP1, VCL, PRSS23, CALM2, MRPS26, HINT1, SLC25A51, ZNF593, EIF3E, TBCA, UBE2E2, PCBP2, IFITM2, PPP1R35, ZYX, MALT1, G0S2, G3BP1, AHNAK, TMEM158, NECAP2, MRPL32, PPA1,
RNF7, CCT2, RPL36, CEBPZ, EHD1, PTRH2, RHBDF2, RPL39, SS18L2, PSME2, MRPS17, RPS15A, TMEM14B, MSANTD3, TOPBP1, TM4SF1, TMEM181, SUMO2, ATP5PD, DECR1, ACTN1, CYB5A, SRPK1, EIF3M, CLDN1,
DIMT1, DENR, WWC1, UQCRHL, NIP7, YWHAQ, ANKRD1, MRPL36, TUBB6, GNL2, C12orf57, CCDC59, MRPL33, UAP1, UQCRFS1, KLHL5, SYS1-DBNDD2, DNMT1, GTPBP4, EEF1E1, DNAJA1, NOP56, ANGPTL4, CDC37, IER3,
MCM10, RPL35A, DNAJC28, CTHRC1, SDC4, PUS1, RPP40, CCN1, TTF2, TUBB2B, MRPS6, POLR2I, RPS13, BOLA2B, FAM216A, SRSF7, CSRP2, ZBED8L, RANGAP1, RFTN1, ATP5F1A, H2BC12, CAVIN1, ATP5PO, GRPEL1,
LTV1, LYAR, HDDC2, NAT10, DDT, ID3, P3H2, IRAK2, PDCD6, RFLNA, MSH6, SRSF6, TMEM51, ATOX1, TMBIM4, TUBA1C, REXO2, ATP5F1C, CA2, METAP1, BIRC3, CDCA7, E2F5, MT2A, PRKRA,
RABEPK, ERRFI1, RPA3, ATP5MF, EXOSC8, NIBAN2, HOXB2, LSM2, BRIX1, ANAPC13, UBE2N, SGK1, EFHD2, DNAJA3, CCND1, YAP1, SNRPG, GINS2, RARS1, NCEH1, RPL15, TMEM258, NOL12, TPT1, MRPL17,
NDUFA1, CDK6, NFKB1, RRS1, CDH2, RPL11, HNRNPAB, NDUFAB1, GAGE2B, THBS1, TRAF1, RPL27, SLC25A5, NETO2, VEZF1, SLC16A9, NUP62, IL4R, TFDP1, HMGN1, MANF, KRT18, NFKB2, ARGLU1, MTERF3,
RPS23, ACTG1, IFNGR2, CMC2, COX5A, GTF2H5, CLIP3, AHNAK2, EXOSC3, NOP58, TOMM40, RAI14, HNRNPA0, FEZ2, PUS7, TPM1, COX7B, MCUB, RPS29, CWC15, DYNLL1, NDUFB5, KCNN4, USP49, MAT2A,
ALPP, ARPC5, YWHAH, MALSU1, PLAU, MYL12A, PIGY, LYSMD2, CTPS1, NOP16, NT5E, SNHG5, COX7C, GAPDH, RIPOR1, RPL7, COXFA4, ROMO1, COXFA4L3, CCDC9B, ALPK2, POLR1C, YARS2, DCBLD2, GLTP,
SF3B6, FLNC, MRPL51, NDUFV2, EBNA1BP2, SLC16A3, PHLDA1, STC1, TNIP2, THEM6, CTXN1, HES4, MRPL15, NOL11, DCTPP1, CKLF, RPS27A, HSPA8, ENY2, RFC4, TRABD, TGFBI, GEMIN6, MARCKS, RPL9,
FHL2, CENPB, NOP2, FOXD1, RPS14, RPIA, PAK1IP1, PDCD5, RBM25, RPS27L, TYMS, IL18, ID1, CD44, PBX3, MRPL34, SMAD3, PBDC1, DDX47, ZNF14, UBASH3B, POLR2H, CHCHD4, SERF1B, ADCY3,
LDHA, BASP1, ETS1, CNIH4, RPL19, SRSF5, HNRNPD, DBI, COMMD3, EIF4A1, AIMP2, SLC20A1, NIFK, UHRF1, WDR75, MOK, LSM5, SPDL1, RXYLT1, DDX21, PMPCA

Study: GSE15723
